# STBD1

Organism: Homo sapiens
Source: Harmonizome dataset LINCS L1000 CMAP CRISPR Knockout Consensus Signatures
Set type: gene perturbation
Association: gene-gene associations by differential expression of gene A following perturbation of gene B
Measurement: gene expression by L1000 assay

starch binding domain 1.  (NCBI Entrez Gene Database, 8987)

Increased expression (249):
GAPDH, SIRT3, IGFBP5, GNAS, ID1, TM4SF1, POU2AF1, GJA1, AKR1B10, MGP, BEX1, CXCL14, MRPS16, ID3, TSPAN7, OLFM4, KRT6B, IPO13, COLEC12, TUBB2B, KRT5, S100A2, LMO3, RBM34, FCGBP,
A2M, FN1, COL6A3, FABP1, MIA, KRT16, LGALS3BP, POLG2, TALDO1, JCHAIN, PTN, IKBKE, TP53I3, PMEPA1, CASP10, CADM1, MZB1, FGFBP1, COL6A1, KRT6A, SFN, CEACAM5, ASS1, PCOLCE, SPINK5,
RNF167, GPRC5A, PEG10, MMP11, MALL, KRT14, NEFM, FRZB, CRABP1, SPINK1, CEACAM7, POLR2L, PI3, LRP4, SV2A, CHGB, VIM, PLAT, NCAM1, DUOX2, PRKCA, MDK, SFTPB, PKP3, S100A7,
LCN2, MAOA, COL2A1, CLCA1, SMYD3, MAGEA3, SCPEP1, VEGFA, IGFBP1, TIMP3, EIF3F, PNMA2, FSTL1, CTSE, ECM1, PRSS3, NRN1, SERPINI1, SPRR1B, DNMT3A, PTP4A3, KRT15, AHCYL2, ZIC1, EMP1,
PFN2, MAB21L2, KRT17, SMAD7, COL1A2, PTTG1, PFKL, CD38, GGH, LAMB3, SOD3, PRAME, ADK, CCNI, COCH, JPT1, HEY1, LDHA, LAMC2, UCHL1, NELFCD, PKM, FAM162A, JAM3, KRT1,
ITGA3, ENO1, EPHB2, TOMM20, IFITM1, CCNB1, RGS16, GPA33, CRMP1, PCSK2, FMOD, LY6E, CLTB, AIM2, FAM3C, RIC8A, MXRA7, SOX10, CA11, CEACAM1, AMZ2, DLX5, GLS, DPEP1, OLFML2A,
CD151, COL6A2, IFNGR2, DEFA5, NKX2-1, CALML3, LEF1, CA12, DEFA6, CNN3, SCG5, MYH10, LY6D, ATP10B, CD79B, EHD2, STX1A, COX7A2, ACTA2, MACROH2A2, ATRAID, KIF1A, IL1RAP, DDR2, NAP1L4,
LDOC1, PSMD13, TENM3, CLIC3, SPRR2B, GNAO1, CRLF1, NOP53, SFTPA2, MRPL23, ZFHX4, PDGFRB, PTCH1, GLI3, SPRR1A, LIF, STMN2, IL13RA2, TXNDC15, DMBT1, PCDH9, ADORA2B, TECR, MXRA8, NTRK2,
LBH, CYP11B2, VKORC1, HOPX, TBCE, IGLL1, MMP1, SERPINB5, DDX17, COL9A3, FABP7, DSG3, NSG2, TUBA1A, SST, SNTA1, ARHGEF1, LCP1, AKR1B1, RBFOX2, RPL4, PAMR1, AKR1C1, NMB, ARPC1A,
NPEPL1, EEF1B2, SERPINB4, CCND2, EXOC7, TATDN2, SH3BGRL3, NPTX1, FKBP11, SCN3A, RPL5, COL5A2, SLC35G2, MYH11, RHOBTB2, LGALS4, PRPSAP1, CDKN2C, HRAS, COL3A1, BTF3, EFNA5, RPS8, PRDX4

Decreased expression (250):
MAP7, AZGP1, CLU, HBB, CSTA, LYZ, TACSTD2, CASP2, CA2, SHTN1, LTF, S100P, FCER1A, EPCAM, CDS1, TBC1D9, GATA6, PROM1, MORC4, MNDA, DHRS2, PPM1H, ALCAM, EMX2, SLC27A2,
COQ8A, PAK1, PTER, SLC38A2, C3orf52, H2BC5, TPM4, ALDH1A1, MYRF, ACSL1, AKAP12, S100A8, CCR7, NR2F2, TM9SF3, ESRP1, SNCA, DEPTOR, GALNT3, ZYX, GALNT7, RARRES1, FBN1, MAMLD1, CXCL12,
TENT5A, SORL1, CD1E, SLC19A2, PDZK1, PRKACB, FAR2, STK10, DAB2, COBL, H2AC8, SLC12A2, GCA, DSE, SLC22A4, NPL, CFD, CPD, CCL14, MTCL1, CST3, CLDN10, EIF5A, SLC38A1, SLC31A2,
EXPH5, TGFBR2, SLC7A11, ME1, PDP1, MYB, PPM1A, GDF15, HERC5, MYO5C, PERP, TNFAIP3, FRY, TFRC, ANXA3, FZD6, MGLL, NUP62CL, TBC1D8, CTNND1, MS4A6A, VCAM1, PKP2, PUF60, PAWR,
SLC15A2, ADAM28, OSR2, SLC44A4, CTBP2, HACD3, CITED2, MYOF, B3GNT2, AFF1, TPD52L1, HSPA4L, SH3BP4, UVRAG, TUFT1, KRT19, EPPK1, ARHGEF12, NAT1, HECA, PIP4K2A, HSPB8, NOTCH2NLA, TIGAR, MS4A4A,
KAZN, MRS2, F2RL1, DRAM1, SCARB2, HSD11B1, ARHGAP29, KLF6, KHDRBS3, TFEC, FCN1, MB, TFF1, TARP, EXOC5, IL7R, DIXDC1, CDC42SE1, DKK1, ETS2, FGF13, ATF3, PLEK, RAP1GAP2, UGCG,
COL4A5, RYBP, RAB32, SHOC2, HOXB6, TCIM, PTBP3, GMPR, SELL, OLR1, GAS1, SCAMP1, LMCD1, ASRGL1, ZNF91, SPAG1, MIPEP, TOX3, SNRK, CARMIL1, MFAP5, SMPDL3A, B3GALNT1, IL6ST, TMOD3,
MSMB, LIMK2, GCK, EHD4, PPM1D, ACTN1, HMGCS2, TBC1D30, GRHL2, CEP55, NME5, CPVL, SIAH2, SAP18, ZNF165, MFSD6, RPS6KA2, TSPYL5, PSMD5, LXN, INSR, TMPRSS4, MGAT4A, CHRDL1, P2RY13,
RAD51C, HSPA2, PLEKHF2, THAP10, CYP4B1, DST, ABHD10, GRAMD2B, CPA3, MAP1LC3B, IQCK, XK, PMAIP1, NMD3, UGT2B28, GLUL, CEP76, TCN1, ABHD5, RNF103, MPO, HMGN5, CEMIP, CEBPG, ANO1,
TLR1, GAB2, KITLG, CD99, SORBS1, SELENBP1, REST, FRAT2, CGA, PIR, SLC6A8, CTSZ, TICAM1, DCN, SLC30A1, TRIM38, FKBP5, CYBB, NQO1, CORO1C, HSPA14, YAP1, QDPR, MBL2, AHI1

Link: https://ncbi.nlm.nih.gov/gene/8987
